CPC007 PC3 6H-mls-0390851.0001-10.0
Homo sapiens, Enrichr library LINCS L1000 Chem Pert

Set type: genes differentially expressed after treatment with a drug or compound
Resource: https://clue.io/

Up-regulated or higher (37):
KLHL21 DSCR4 GDI2 PLXDC1 CCHCR1 SLC29A1 EP300 DHRS2 CD81 PLXNA1 C5 NQO2 ADH5 DNAH9 IFT81 SSTR3 PPP1R14B SLC22A1 SPN PLS3 ERC2 RIMS2 CEP83 CIB2 SIKE1
COL8A1 GAR1 CLN3 PLSCR2 RFX1 RFPL2 DEXI PTK2B SLC38A6 PLP1 ANKRD12 SLC30A10

Down-regulated or lower (10):
- ACTC1 (actin alpha cardiac muscle 1)
- ALDOB (aldolase, fructose-bisphosphate B)
- AMDHD2 (amidohydrolase domain containing 2)
- ATF1 (activating transcription factor 1)
- HNRNPH3 (heterogeneous nuclear ribonucleoprotein H3)
- KIF22 (kinesin family member 22)
- KRT5 (keratin 5)
- LOC100507009
- TBC1D16 (TBC1 domain family member 16)
- ZSWIM1 (zinc finger SWIM-type containing 1)
